Gene list: Hnf4a KO mouse GSE11759 sample 2360
Species: Mus musculus
Database: Enrichr library Gene Perturbations from GEO
Study: GSE11759
Set type: genes differentially expressed after knockdown, knockout, mutation or overexpression of the named gene
Resource: http://www.ncbi.nlm.nih.gov/geo/

Up-regulated or higher (252):
2500002B13Rik, Abo, Adam18, Adamts15, Adgrg2, Adora2b, AI747448, Akr1b8, Alas1, Aldh1a3, Aldh3b2, Ambp, Ankrd22, Ankrd35, Anxa1, Anxa3, Anxa8, Ap1s3, Aqp3, Aqp4, Areg, Arg1, B3galt5, B3gnt3, B4galt6,
BC048546, Bcat2, Bicdl1, Bicdl2, Bnipl, Btc, C030026M15Rik, Cadm4, Capg, Capn5, Carhsp1, Cavin3, Cbr2, Cbr3, Cbs, Ccdc122, Ccdc71l, Ccnjl, Cd68, Cdc25b, Cdc42ep2, Cdc6, Cers3, Cited1, Clca1,
Clca2, CLCA4, Cldn4, Cldn8, Cmah, Cmtm8, Cotl1, Csta1, Ctse, Cwh43, Cyp2f2, Cyp2j6, Cystm1, Dcxr, Ddx3y, Dgat2, Dmkn, Dusp6, Dusp9, E2f2, Eif2s3y, Entrep1, Epha2, Ephb3, Epn3,
Eps8l1, Ermp1, Evpl, Eya2, Ffar4, Fgf12, Fgfbp1, Fxyd3, G6pdx, Gabrp, Galntl6, Gch1, Gipc1, Gm11545, Gm16136, Gna14, Gpr39, Gprc5a, Grhl1, Grhl3, Gsap, Gsta4, Gstm5, Gstm6, H2-T7,
Hbegf, Hdac1, Hilpda, Hint3, Hk2, Hpcal4, Hsd17b14, Id1, Ido1, Ier3, Ifi44, Il18, Il1rn, Itgb8, Itpr3, Kdm5d, Krt18, Krt7, Krt80, Liat1, Lipg, LOC100504348, Lpo, Lrg1, Lrrc26,
Lrrc8e, Ly6a, Ly6g6e, Ly6m, Lypd6b, Macc1, Mapk11, Marcksl1, Mboat1, Lpcat4, Mfap3l, Mfsd2a, Mid1ip1, Mmp13, Mpzl3, Muc16, Muc4, Myl7, Myo5c, Nectin4, Niban2, Arc, Notch3, Nqo1, Nucb2,
Nxpe4, Olr1, Paqr8, Pbp2, Pdzk1ip1, Pgap1, Phlda1, Phldb2, Piezo1, Pitx2, Pkhd1, Pkib, Pla2g10, Pla2g3, Pla2g5, Plaur, Plcd3, Plet1, Plet1os, Plk3, Pllp, Ppm1j, Prex1, Prl2a1, Prss22,
Prss8, Qpct, Ranbp17, Rarb, Rbm11, Rbp1, Reg3b, Reg3g, Rhbg, Ripk3, Rnf208, Rnf225, Rnf39, Rrm2, S100a11, S100a14, S100a16, S100g, Samd12, Scd2, Scnn1b, Sdcbp2, Sgo2a, Slc15a2, Slc16a2,
Slc25a35, Slc26a1, Slc37a2, Slc39a10, Slc39a4, Slc44a2, Slc45a3, Slc6a9, Slc7a11, Smim3, Smim33, Spmip11, Sprr1a, Sprr2h, Sptssb, Sqle, Srgap3, St3gal5, Stil, Stk26, Sult1c2, Sval1, Syk, Syt8, Sytl1,
Tacstd2, Me1, Tex15, Tff2, Tlcd3a, Tmed6, Tmem79, Tnfrsf1b, Tnfrsf22, Tnfrsf23, Tnk2, Trim29, Trp53i11, Trpv6, Ttc39a, Ugt8a, Usp18, Utp14b, Uty, Vldlr, Vps37b, Vsig2, Wfdc18, Wfdc2, Wnk4,
Rad51, Zfp7

Down-regulated or lower (347):
Nbl1, H2-Aa, Tspan3, Maob, Ifi204, Polg2, Slc51a, Akr1b7, F2r, Rgs1, Igkv15-103, Pbld2, Ppara, Akr1c14, Vnn1, Ear12, Slc7a9, Slc22a21, Edem1, Per1, Tm4sf20, Nherf4, Prap1, Clec14a, Qdpr,
Edn2, Slc22a4, Ccl6, Itgb2, Mxra8, Naaladl1, Ptpn22, Gm5485, Dpep1, Acaa1b, Hspb1, H2-T11-ps, Ces2a, Tnfrsf17, Gabarapl1, Nmu, Pamr1, C3, Prr5, Slfnlnc, Cytip, Cgref1, 9530086O07Rik, Pla2g7, Pdgfa,
Otc, Sult2b1, Slc27a2, Rbp2, Ppp1r14a, Hck, A130040M12Rik, Ccl25, Prss30, Rgs13, Tinag, C2, Epb41l3, Sp100, Rgs10, Rgs5, Igsf3, Tm6sf2, Ackr3, Fam78a, Reps2, Clec2e, Cd48, Mamdc2, Pbld1,
Clcn2, H2-Q2, Scin, Efna1, Hpgd, Ankrd37, Glod5, Saa2, Prph, Timp3, Ceacam10, Tnni1, Dpt, Gsta1, Igfbp3, Clic4, Aldob, Trp53inp1, Cxcl14, Cebpa, Cyp2s1, Abhd11os, Arhgef37, Ccn2, Pgm5,
Cdkn1c, Srgn, B2m, Themis3, Vim, Igkv6-14, Slc40a1, Lrat, Ces2b, Fabp1, Rab17, Aldh1b1, Ggact, Gucy1b1, Gm4274, Maf, Cd79b, Cyp2d22, Cd79a, Naip5, Slc3a1, Saa1, Ifit1bl2, Aoc1, Ang4,
Cyp2d34, Saa3, Ces2e, Apob, Tgfbi, Mylk, Creb3l3, Tgfb1i1, Eno2, Gprin3, Cat, Cyp2d10, Slc6a20a, Gucy1a1, Rnf125, Pgap4, Hba-a2, Enpep, Ces2c, Zfyve1, Mrgprf, Irf4, Cpn1, Igha, Msn,
LHFP, Mzb1, AI605517, Cubn, 5430427M07Rik, Sparcl1, Clps, Rnase2a, Parp12, Adgrd1, Nr1d1, Mep1a, Zfyve21, Anxa13, Ttr, Slc2a9, Mlxipl, 2010003K11Rik, Ear2, Xdh, Hkdc1, Sst, Cyp4b1, Cnn1, Itih5,
2410006H16Rik, Fgl2, Net1, Dpyd, Sgcd, Pou2af1, Xist, Ppargc1a, Rep15, Mep1b, Ndrg4, Agmo, Mup7, Casp4, LOC73899, Tnfrsf13b, Mptx1, Cd200, 6030422H21Rik, Iglc3, Celf6, Hexb, Mustn1, Gdpd2, Cldn15,
Ppp1r14d, Pcp4, Scg2, Rhoj, Chdh, Col4a1, St3gal4, Plscr4, Grp, Tmem252, Slc39a5, Cyp4f14, Itpka, Slc23a3, Tmigd1, Postn, 9130414P19Rik, Hspb7, Nek3, Scube2, Pstpip2, Scgb2b20, Cyp2d26, Lrp1, Slc13a1,
Fabp2, Adamdec1, Plbd1, 5730409N24Rik, Prss23, Ptprr, Arg2, Hdac5, Cdh11, Plvap, Fmo5, Slc30a10, Zc3h12d, Cps1, Ms4a4d, Hnf4a, Abcg2, C1qtnf3, Mertk, Iglv1, Gpt, Lep, Lrrc19, B3galnt1, Slc24a3,
H2-Q7, B830008J18RIK, Clca1, Aspn, Ikbke, Reck, Eaf2, Ceacam20, Alpi, Igkv6-23, Hoxd10, Gem, Iyd, Crip1, Mt2, Jchain, Ckmt2, Pnliprp2, Abhd3, Slc13a2, Fbxo32, Gvin5, Chpt1, Nts, Gna11,
Mgp, Pm20d1, Fbp1, Cyp4v3, Reep6, Plscr2, Actc1, Prodh, Tent5c, Cavin2, Pcdh17, Igkv12-46, Zscan26, 9330161A08RIK, Pla2g4c, Slc51b, Gcg, Pmaip1, Chp2, Pcp4l1, Oat, Agtr1a, Slco2a1, Bmp5, Dio1,
LOC433053, Acta1, Galnt15, Igkv8-30, Plgrkt, Ca4, Cyp3a13, Hsd17b13, Abat, Nags, Tkfc, Tm4sf5, Ogn, Far2, 0610005C13Rik, Pik3ip1, Cdhr2, Dclk3, Cyp2d9, Iglc2, Cd52, Itpripl2, A1cf, Prkg2, Irag1,
Amn, Sesn1, SIGLEC5, Zfas1, Gal3st2, Relb, Sgk2, Cidec, Plpp3, Apoc2, Selenop, Atp6v0e2, Aadac, Itln1, Col4a5, Fhl1, Cd74, Ptk6, Mab21l4, Atg16l2, Epop, Col6a1
